Set: CPC012 MCF7 6H-BRD-K71935468-10.0
Species: Homo sapiens
Database: Enrichr library LINCS L1000 Chem Pert
Set type: genes differentially expressed after treatment with a drug or compound
Resource: https://clue.io/

Up-regulated or higher (73):
ABCA5 ADH5 AKR1C2 APEH APRT ARID5A ARSL ASMTL ASRGL1 ATAD2 BSPRY C2CD5 C5 CACNG5 CARMIL1 CCL25 CCR9 CD163 CD33 CD40 CDV3 CIB2 COL8A2 CTRB2 CYP2J2
DICER1 DLEC1 DNAH9 DNMT3L EHD2 EPOR ESR1 ETV3 EZH1 FAIM FBXL12 FOXF1 GAPDH GPR22 GRID2 GUF1 HEMK1 HERC6 HNF4G HSD17B11 HSP90B1 HSPH1 IGHM JUN MAIP1
MCOLN1 MELK NREP POLR1HASP PTK2B REG1CP RITA1 RPA2 SKIC2 SLC27A3 SMNDC1 SSBP2 TRIM13 WDR26 ZNF586 ZNF839 ZNF84 ZNF93 ZNHIT1 ZNRF4 ZP2 ZPBP ZRSR2

Down-regulated or lower (39):
ADK, ARSD, ATP8B2, BRD4, CAP2, CCL22, CDC45, CEP97, COPB2, CTTN, CUL9, DDB2, DENR, EID1, EIF4EBP1, FAM182B, FBN2, FH, GNPAT, GPRASP3, HFE, HNF4A, HSPA13, IFT74, IGFALS,
ITCH, KAT8, KCNK15, KCNK7, KIF22, LRCH1, MPP3, NR3C1, NR3C2, NR4A2, SEC63, SUGCT, TNFRSF21, WASHC3
